CPC014 A549 24H-hy-11001-10.0
Homo sapiens, Enrichr library LINCS L1000 Chem Pert

Set type: genes differentially expressed after treatment with a drug or compound
Resource: https://clue.io/

Up-regulated or higher (103):
ABCA1, ACAA2, ADAM10, ADAMTS8, ANGEL2, ATP2B1, ATXN1, ATXN10, BATF, BHMT2, CASP1, CD40, CDC14A, CES2, CSF2RA, CST6, CTBP2, CYP2A7P1, CYP2E1, CYP2J2, DCAF11, DDX31, DNAJC6, DNM1L, DTX2,
DYRK1B, ECPAS, GNG13, HACL2, HFE, HK1, HSPA13, HSPG2, HTR3A, HUNK, HUS1, IDH3A, IGKC, INHBE, ITGB2, ITGB5, JUN, KBTBD2, KCNA2, KCND3, KCNJ12, KCNK5, KCNMA1, KIF18B, KLHL20,
KRT31, LAMA1, LAMP2, LDHC, LSM14A, MELK, MOCS2, NABP1, NAXD, NFKBIB, NOX4, NPM1, NR2E3, NR4A1, NRP1, NRXN2, NUBP2, NUP42, NUP85, OAT, OLFML2B, P2RY14, P2RY2, PGGT1B, PIGF,
PLEKHH3, PPFIBP2, PPIA, PPP1CA, PPP1CC, PPP1R17, PPP2R5D, PRLH, PRNP, PRR14, PTGDR, PVR, PYY, RAB3GAP2, RAC2, RELB, RFC5, SHTN1, STK38, SYNRG, TALDO1, TANC2, TCF12, TCOF1, TGFBR2,
TMEM59L, ZNF329, ZXDB

Down-regulated or lower (155):
ABCC6, ABHD2, ABHD5, ACOT13, ACTB, ADAM20, ADAMTS9, ADCY2, ADGRB1, ADGRB3, ADM, AGXT, ALPG, AMPD3, AP4S1, ARHGAP25, ARHGDIB, ARHGEF40, ARL3, ARMC8, ARMC9, ARMH3, ASB1, ASS1, ASXL1,
ATF4, ATP6V1D, ATP9A, ATRX, ATXN7L1, B3GAT1, B4GALT3, BABAM2, BAD, BAHD1, BCAR3, BECN1, BEND5, BIRC2, BIRC7, BRCA2, BTC, BTN3A1, C1orf21, C2CD2, CACNA1I, CALM1, CALR, CAPN1, CAPNS1,
CAPRIN1, CASKIN2, CCDC144A, CCDC85B, CCKBR, CCNC, CD47, CD55, CD7, CD84, CDH18, CDK10, CDK2, CDKL5, CDR2, CEND1, CEP135, CEP57, CES3, CFLAR, CHIC2, CHML, CIAO3, COL5A1, CTR9,
CYP2D6, DAXX, DEGS1, DENR, DIAPH2-AS1, DLGAP1, DNAH3, DNASE2, DUSP3, DUSP7, ECEL1, EDA, EGFR, EIF4A1, EPB41L1, EPHB1, EPHB2, ESRRA, ESS2, FAM163A, FGF18, FGFR2, FOXG1, FRAT1, FRAT2,
GAP43, GFI1B, GMPR2, GNAS, GNG11, GOLGB1, GPATCH3, GPR25, GPRASP3, GREM2, GRK3, GTF2E2, GTF2H3, GUCA2B, GUCY1A2, H1-1, H2AC8, H2AZ2, HDGFL3, HMGN2, HNRNPH2, HOXA2, HROB, IL1R1, ILRUN,
KIFBP, LAGE3, LSR, MAP2K7, MYL9, NPC1, NR3C2, OXCT1, PAGR1, PARP2, PLS1, PPIB, PPID, PSME2, PTGS1, PTPN13, PTPRF, RAB27A, RPA3, SLC25A16, SLC27A3, SNCA, SRC, STAT5B, STK10,
TFDP1, TOR1A, UTP25, ZMIZ1, ZNF10
